Gene list: RHEBP1
Organism: Homo sapiens
Source: Harmonizome dataset LINCS L1000 CMAP CRISPR Knockout Consensus Signatures
Set type: gene perturbation
Association: gene-gene associations by differential expression of gene A following perturbation of gene B
Measurement: gene expression by L1000 assay
RHEB pseudogene 1 (NCBI Entrez Gene Database, 6008)
Link: https://ncbi.nlm.nih.gov/gene/6008

Increased expression (250):
TFF1, ACKR3, NTRK2, CA2, BAMBI, ADM, KRT14, PI3, S100A8, CFD, S100P, MAP7, VWF, FBN2, SLPI, ABLIM1, HK2, MYBPC1, FABP5, LGALS4, PROM1, F2RL1, RGS5, SPRR1A, CXCL12,
STC2, EEF1A2, TRH, NRCAM, NDRG1, S100A7, PFKFB3, PTGER4, IL1B, DSG3, SPRR2B, SGK1, SERPINA1, DLK1, ITM2A, FCGBP, KLF4, CD93, RTN2, PODXL, MYOF, CYTL1, MGLL, PLLP, CYP26B1,
COXFA4L2, SPRR1B, PELI1, IL1R2, TRIM29, CRYAB, CD14, TNNC1, GJA1, CAV1, MFAP5, ALDH7A1, OPHN1, AQP1, GRAMD2B, CLTB, RNASET2, MAFB, EMP1, RAPGEF5, FABP7, DSC2, SERPINB5, SERPINB1, GSTM3,
JUP, LMO2, CSRP2, FHL1, CRIP1, KRT6B, PADI2, STOM, CDH5, MAGED2, MARCKS, CDKN1C, EFNA1, ZNF423, FAR2, HMGCS2, S100A9, LYPD3, DST, KCNJ15, BCAS1, SLC2A10, NEBL, CCN2, APOLD1,
TFF3, ATP1A2, SCGB2A2, KRT16, TPBG, ENPP2, MT1X, TNNT1, CLCA2, SYNM, TSPAN7, SLC2A3, MT1E, CXCL14, NT5E, SPARCL1, CD34, HACD3, ANOS1, AKR1C3, AHNAK, RAMP3, ID3, ISG20, FAM107A,
OXTR, SERPINB2, TRIM16, GLTP, OSBPL1A, TNIP1, RGCC, CIAPIN1, TP53, CLIC3, CDH13, HEY1, TCP1, EDN1, SASH1, CDK18, NEFM, OLFML2A, SLC2A5, POU4F1, PITX3, EPS8L2, FOXD1, MT1HL1, PLSCR1,
ASS1, EMX2, NRN1, EGR1, EFHD1, SIK1, SLC12A2, SMPDL3A, CYBA, ZFP36L2, TYRP1, KRT17, SCD5, SRGN, RBM34, SFRP1, SLC39A6, KCNJ2, EGR3, COL15A1, ERG, EFEMP1, IFIT3, TBC1D31, AHNAK2,
GDPD3, TRIM22, CXCR4, HSPA2, BAALC, SLC31A2, PIK3C2B, TCN1, BDH2, TMEM47, DSG1, CRABP1, KRT15, EIF2S3, NFASC, PMP2, MAL, IFI27, CTSV, MEG3, SPTBN1, ZNF185, MYO1C, FA2H, EGR2,
IFIT1, KRT6A, CRCT1, XBP1, ANXA1, DEPTOR, FXYD3, SPRR3, NETO2, CANX, ANGPT2, ETHE1, MT1F, MYL6B, TPM2, TXN, STX7, TCTN2, EDN3, PIGP, COL17A1, TUBB6, FGFBP1, EZR, PTK6,
SRSF5, VPS28, COQ8A, COX5B, DSP, IL6, RAPGEF2, UBAP2, SORBS3, JAM2, EPB41L4B, MOG, GABRP, FAT4, PLAGL1, ITPRID2, TIE1, SNHG32, MT1H, OLFM1, FLNB, GBP2, TGFBR2, PERP, TARBP1

Decreased expression (248):
CXCL13, TMEM158, BCHE, DCXR, ZBTB18, ATP6V0E2, PRKAR2B, IL7R, ALDH3A2, WT1, EPHX1, FCMR, SFTPA2, PRKCA, RHEBP1, SPON2, NVL, TMX4, CYP4B1, ANKRD10, MICAL2, SFTPB, CLGN, HP, SERPINF1,
CADM1, SSX2IP, ASNS, PFN2, FASN, PSMF1, INTS6, GULP1, PAEP, BPIFA1, GEM, ALDH1A3, DNAJA3, RAP2A, NAXD, THAP12, ZDHHC6, ENAH, RAB20, KCTD5, SLC7A8, CCDC92, ARG2, ACSL5, MMP1,
CCR7, LRP8, REG3A, DNAJC12, CROCCP2, PIR, TBL1X, PECR, SLC5A6, LYPD1, SMARCA1, MICU2, DEGS1, RNASE1, FCGR2B, MAOA, MRPL12, LRRC15, SST, PCP4, SMURF2, TRIB2, NIBAN1, REG1A, PCYT2,
DIPK1A, HPCAL1, SHROOM2, P4HB, PBX3, SPTSSA, PGC, AKR1B1, BST2, MEIS2, FNDC3A, GRWD1, SORBS2, CD2, FGL1, APOC2, KCNN2, ACSL3, SC5D, LAPTM4B, NHS, ATP6V1D, KLRB1, RAPSN, BAG2,
NPLOC4, EDRF1, MLF1, HNMT, SOAT1, MRPL49, MSMO1, RNF144A, DDX11, REPIN1, ARID4A, CENPX, TRAPPC3, RPS6KC1, APOBEC3G, GTF3A, IGFBP2, PDGFC, LSP1, RGS1, SEMA4C, FGG, PLXNB2, RNF6, TRIM24,
C4BPA, ACTL6A, RRS1, NSL1, MMD, GCLM, ATP2B4, B4GALT3, GSPT2, C2, NSFL1C, ZNF148, BRD4, SNRPB, TSC22D1, GALNT11, MLF2, CDK8, TEX30, APOC1, SERPIND1, CNN3, GLRX2, KAT2B, DLEU1,
AGO3, CTSH, MS4A1, LDOC1, SEPTIN9, TFAM, CD46, SLC37A4, TPSAB1, TEX2, ZBTB38, SUV39H1, LAMC1, PRKCB, TDO2, KCTD14, ING3, REG1B, MSMB, PITPNC1, MLPH, TASP1, C6, HOXB2, DSTN,
TNFSF4, DHCR24, IL13RA2, PIPOX, CHI3L1, BAD, GNA11, RRP15, ZNF266, FEN1, SLC34A2, GSDME, TBCD, OSBPL8, TMC5, NOL11, SNX11, CD320, SLC25A17, NKX3-1, EYA1, CREB1, OGFOD3, LGALS8, NBEA,
ADAM9, ACSS3, PHLDA1, SAMHD1, AP2S1, PJA1, TNFRSF12A, GARS1, SCN3A, G6PD, PCK1, AMMECR1, PRKCZ, CHCHD3, POLR1D, RDH11, PCTP, SNAP29, GBA1LP, PLAAT3, MGAT2, MEAF6, RNASE6, MCOLN1, PAK1IP1,
FKBP11, FAM3C, SMYD3, NARF, SRPRA, ACTN1, DHRS11, RFC3, TMOD1, HLA-DOB, ODC1, ELOVL6, MOSPD1, AKR1C2, ALB, LCN2, DPYD, LMNA, VKORC1, MOCOS, THAP7, ATP11B, ELOVL5
